# Collybolide

Organism: Homo sapiens
Source: Enrichr library LINCS L1000 Chem Pert Consensus Sigs
Set type: genes differentially expressed after treatment with a drug or compound
Resource: https://maayanlab.cloud/sigcom-lincs/#/Download

Up-regulated or higher (249):
ZNF91, IGSF6, ADH1B, CA14, CXCL8, ALDH1A1, ABCA8, IFI6, YME1L1, TRIB2, IFI16, SRSF1, IFI27, PLEK, TREM1, IQGAP2, SCD, CDK14, ACLY, KCTD12, SIGLEC1, GALC, NREP, RBM5, PHACTR1,
LSM5, AP1S2, BEX1, UBE2E1, SLC1A3, PLGRKT, DHRS3, ME2, GNG11, NMRK1, CA12, LPL, TYRP1, EFNB2, CCL4, ZFP36L1, GPX4, HLA-C, CD83, NAV2, CDC20, CTSE, EIF2S3, CELF2, SPARCL1,
TNFSF4, TM7SF2, KRT19, CXCL1, ADGRL4, RSRP1, TMSB15A, CLC, INHBB, RASGRP1, REG3A, LAMA3, IFIH1, OAS3, TPBG, GALNT12, BCL2A1, MAPRE2, CXCL10, NES, SMC1A, MGAM, SLC43A3, SEC61G, GMFG,
NRP1, ARID1A, OSBPL1A, F2R, ERAP2, CANX, SHOX2, PER3, AOC1, ASAP2, DCHS1, MRPS16, LDB2, FABP4, SCARB2, PMEL, TMEM230, ADGRG1, TXNIP, CCL8, PLK2, PPARG, CHN2, ZNF32, SKAP2,
CD164, CLK4, SELENBP1, XAF1, CRK, PSRC1, CDH5, CD99, SLCO2A1, HLA-F, EAPP, STX3, PRG2, FAM107A, ACKR3, SPRY2, ZNF586, MGST3, SERF2, RAB38, IL33R, CXCR4, TFF3, CXCL2, MLPH,
PUDP, ID2, SPRY1, KLHL24, PGC, PSMB9, LAMP3, PNISR, CDKN3, LCP2, MSRB2, PALMD, FABP5, DAPK1, RPL36, AGL, IGFBP2, GNAQ, MSMO1, PCSK5, RNASE6, SRPX, CPVL, CITED2, AHCYL1,
ENO2, AHNAK2, INSM1, AREG, PNMA2, LAMA4, CXADR, CAMK2N1, WAC, IFIT1, MS4A4A, NDUFB1, SLC16A1, SLC6A8, SCFD1, PTTG1, ANPEP, TNC, MMD, ALOX5AP, OXA1L, PPID, GSAP, DAAM1, ZNF665,
MKNK2, FSTL1, FCGR3B, HLA-B, PRDX2, PFKL, ZNF430, CPE, ETV1, KCNJ2, PDIA3, CASP2, BSG, BMP4, MED1, RNASE1, BTG1, VWF, GYPC, PLVAP, CRABP2, ZNF117, PCNA, PRKCQ, KCNJ15,
IDI1, DAD1, IFRD1, ANXA3, CD93, GPX3, ISG15, HMG20B, ACSL1, FADS2, LYST, PRKCH, KIF20A, XCL1, EDNRB, GALNT6, SCGB2A2, PRTN3, TGIF1, CCL13, WSB1, DDX3X, IVNS1ABP, DCT, REG1A,
HMGCS1, LXN, IFI44L, FLRT3, FLT1, HTATIP2, CXCL3, BACE2, FZD1, HCLS1, LAMC1, STAM, TUBB2A, ITSN1, KDM6A, PIR, CD36, HERC6, PDGFC, COLEC12, SRC, CHL1, PNN, KLK11

Down-regulated or lower (248):
NPY1R, CX3CR1, SCRIB, NPAS2, MYL2, CASP10, CLDN3, CYP1B1, TPD52, KRT6B, DNAJC7, ELF3, IL17B, SERPINI2, MET, SIRT3, VTCN1, PPIF, ISOC2, CBFB, FAM171A1, TNNT1, SPP1, MYH11, PTDSS1,
VNN1, TEAD4, COMP, SCPEP1, CKB, MYH3, DNAJA3, ACTA1, SLPI, KRT5, HBB, C3, ADCY9, STARD7, PPP1R13B, SCRG1, SRPK2, CYC1, AMIGO2, LCN2, TAGLN, TPM2, CLDN4, OLFM4, EDN1,
AKR1B10, FGFR3, LY6E, GLIPR1, LBP, MYLK, CASP8, KRT14, KRT17, NPTX2, ELN, CHRNA1, ITM2C, ADO, TNNI1, CDC42EP3, CFH, PKP2, HOMER1, PLS1, PDZK1IP1, SFN, CEACAM7, KLHL41, ANXA2,
S100A8, PTPRD, WEE1, KLK5, MYL1, MXRA7, EFHD2, DDX21, SDC1, UGT2B28, ORM1, PRKCZ, SERPINE1, EPS8L2, S100A2, STC1, SPAG1, GAL, HAT1, ABCC4, KRT15, RGS2, BICC1, TFPI2, MICALL1,
CSRP3, CAPN2, SMURF1, PUS7, JCHAIN, CTSB, TCIRG1, SLC35F2, DLK1, WT1, HSPB7, PYGB, PCCA, KYNU, AZGP1, ANKRD28, SYNDIG1, C2CD2, S100A10, DLX2, CCN2, CSGALNACT1, NR0B1, MYB, PRKCA,
SATB2, TMEM45A, EGR2, ZEB1, FOXC1, P3H2, GDF15, IL13RA2, MYBPC1, TNNC2, LAPTM4B, HSF1, STK26, LGALS1, MAMLD1, PENK, PCP4, HLA-DQA1, PIK3R1, TIMP1, PGAM1, AHNAK, APOD, EYA1, ACAN,
FHL2, COL9A3, HOXB13, ADGRE5, DES, ELK3, SEL1L3, KRAS, IKBKE, MT1X, TRIP6, RPP40, DCTPP1, MSLN, DUSP7, HMOX1, NNMT, MMP7, VCL, VLDLR, KRT13, TPM1, CP, SERPINA3, SYBU,
BLNK, PIEZO1, SFRP4, PGBD5, FABP1, TXNDC9, COL11A1, TNNI2, PRAME, ABCC1, E2F2, MYC, CCN1, TTN, CSTA, TACSTD2, SYNM, DNAJC12, RAB40B, MAP7, SLC7A1, PDPK1, MB, SLN, CNN1,
NUP85, CIAO3, SEMA3C, PXDN, DSP, KRT81, ARPC5L, MAP3K5, PUF60, PDGFRA, MICAL2, LGALS2, COG5, TALDO1, TNNC1, BOP1, SLC38A1, SPON1, PPA1, KLF2, MDH2, IGFBP3, NOX1, PLPP2, COL14A1,
DLD, CKM, ASS1, PKP1, PTGDS, AQP3, ACTC1, SGK1, IDE, CKAP4, MRPL12, NEFM, RRAS2, PERP, LDHB, PTN, PAWR, JADE2, SOSTDC1, PHLDA2, PMEPA1, ITGAV, TM4SF1
